# SA-1938756

Organism: Homo sapiens
Source: Enrichr library LINCS L1000 Chem Pert Consensus Sigs
Set type: genes differentially expressed after treatment with a drug or compound
Resource: https://maayanlab.cloud/sigcom-lincs/#/Download

Up-regulated or higher (248):
ABCA3, ABCD3, ABHD6, ABLIM1, ACSL1, ACTA2, ADIRF, AHR, AKAP7, ALDH1A1, ALDH3A1, ALDH3B2, ANKRD46, ANOS1, AP1M2, AP1S1, APOLD1, ARPC5, ASPA, ASPN, ASXL2, ATP5F1C, ATP6V1B2, BEX1, BGN,
C5AR1, CADPS2, CALR, CAPNS1, CCNA1, CCR2, CD14, CD93, CDH1, CES1, CFD, CHGB, CHRDL1, CILP, CLEC2B, CLU, COL1A2, COLEC12, COX7A1, CRIP1, CRK, CSE1L, CSNK1E, CST3, CST6,
CSTA, CTSH, CUX2, CXADR, CYB5A, CYBB, CYP26B1, CYP4B1, DACH1, DAPK1, DCN, DKK2, DPYSL2, DSP, DUOX1, ECM2, EDNRB, EGR1, EGR3, EIF4H, EIF5A, ELANE, ELF3, EMP1, EMX2,
EPHA3, FABP4, FASN, FBLN2, FCN1, FGF13, FIS1, FLRT3, FMO1, FRY, FXYD3, GALNT3, GASK1B, GATA3, GDI2, GINS1, GLDC, GPI, GSTA4, GUCY1A1, GULP1, HEBP2, HELLS, HNRNPF, HOPX,
ICAM1, ID4, IFI27, IFT57, IL33R, IMPA2, INA, IRF8, ITM2A, KIF5B, KLK5, KRT13, KRT18, KRT19, KRT7, LDB2, LIMCH1, LIN28A, LRRC37A3, LTA4H, LUM, LXN, LY6D, LYPLA1, MAFB,
MANSC1, MAP7, MBP, MCTP1, MDFIC, MGP, MGST2, MICU2, MMP11, MNAT1, MNDA, MPC2, MSMB, MUC16, MX2, MXRA5, MYH10, MYLIP, MYOF, NANOG, NAP1L3, NDN, NEBL, NFKB2, NHERF1,
NPIPB3, NPY1R, NR2F6, NR4A1, NT5C2, NTS, OPHN1, PBX1, PCNA, PCSK2, PDGFRL, PERP, PGM1, PLAAT3, PLK1, PLS3, PLSCR4, PODXL, POSTN, PPA1, PPL, PSCA, PTEN, PTER, PTPN13,
RAB11A, RAB11FIP1, RAB25, RAB38, RARRES1, RASSF2, RGS5, RIN2, S100A10, S100A11, S100A12, S100A7, S100A8, S100A9, SAMHD1, SCD5, SCEL, SELENOP, SERPINB3, SERPINB4, SERPING1, SF3B3, SFRP4, SH3BP4, SHTN1,
SLC15A2, SLC1A1, SLC25A37, SLC25A5, SLC25A6, SLC2A3, SLC7A7, SLPI, SMARCD2, SNAP91, SOX17, SOX9, SPARC, SPATS2L, SPINT2, SPON1, STEAP1, STX1A, SYT1, TACSTD2, TBC1D4, TEX10, TFAP2C, THBD, TLR4,
TLR7, TM4SF1, TMEM164, TMEM230, TNFAIP2, TNFSF10, TNNC1, TOR4A, TPD52L1, TPM4, TPPP3, TRIM16, TSPAN13, UBE2C, UBE3C, UPK1B, UPK3B, UQCRFS1, VCAN, ZKSCAN1, ZNF264, ZNF652, ZSCAN18

Down-regulated or lower (245):
A2M, ABCB1, ABCC3, ABHD3, ACAT2, ADAM19, ADH1C, AKAP8, AKR7A3, ALDOB, AMIGO2, ANKRD12, AOC1, APOBEC3B, APOC2, APPBP2, ARMCX3, ARMCX6, ARNT2, ASS1, ATP10B, ATP2A3, BCAT1, BECN1, BRD4,
C4BPA, CA12, CALB1, CAP1, CASP3, CBS, CCL20, CCL5, CD19, CD209, CD27, CD3D, CD8A, CDA, CDC25B, CDK11A, CDKN2A, CDR2, CEACAM1, CEACAM5, CEACAM7, CHI3L1, CHST15, CLCA1, CLIC2,
CNN1, COA3, CPE, CPM, CPSF1, CRP, CSNK1G3, CSRP1, CSRP2, CTH, CTSA, CTSW, CYTL1, DDIT3, DDX3Y, DDX42, DEFA5, DEFA6, DEPTOR, DGKA, DIPK1A, E2F2, EIF5B, EPHB2, ERGIC2,
FABP1, FADS3, FAM114A1, FAM171A1, FCGBP, FCMR, FHL2, FKBP11, FRS2, FTH1, GGH, GLOD4, GLS, GLS2, GNAS, GNLY, GOLT1B, GOT1, GPA33, GPR171, GRAMD2B, GSTM3, GUCA2A, GZMK, HAMP,
HAUS3, HBD, HERC2, HLA-DMA, HLA-DQA1, HLA-DRA, HMOX1, HOXD1, HSD11B2, HSPA2, IFRD1, IFT25, IGFBP1, IGFBP5, IL7R, INHBE, ISG20, ITGAE, ITGAV, ITPR1, JCHAIN, JMJD6, KDM5D, KLF3, KLRB1,
LEF1, LGALS4, LGALS8, LRRC47, LSM5, LTB, MAN2A1, MAOB, MAP1LC3B, MAP3K3, MDK, METTL22, MGLL, MICALL2, MICB, MLXIP, MMP12, MS4A12, MT1E, MT1F, MT1G, MT1H, MT1HL1, MT3, MXI1,
NAGPA, NANS, NAV2, NCAM1, NETO2, NFIC, NME1, NMU, NOAZFP, NOL8, NUP107, NXPE4, OGA, OLFM4, P2RX5, P4HA1, PAEP, PAX5, PBLD, PCP4, PCSK6, PEG10, PF4, PIKFYVE, PIP4K2C,
PLA2G2A, PLVAP, POU2AF1, PPIG, PRAME, PRKCA, PRPF4, PTPN4, RBM22, RBM26, RCN1, REG1A, REG1B, REG3A, RPS4Y1, RYR3, SC5D, SCAF4, SCRG1, SDC2, SEC62, SERPINA7, SERPINE2, SH2D2A, SH3TC1,
SLC12A2, SLC2A1, SLC35D1, SLC35E3, SLC36A1, SLC38A1, SLC38A7, SLC7A8, SMAD1, SMTN, SOCS1, SOD1, SORBS1, SPATA20, SPINK1, SPINK4, SPP2, SRGN, STAT4, SYNM, TATDN2, TBL1X, TENT5C, TFF3, TFR2,
TGFB1I1, TGFBI, TIMM22, TNC, TPP1, TUBA4A, TUBB2B, TXNIP, UGT2B15, UGT2B17, UROD, VCAM1, VDR, VEGFA, VPREB3, WNT5B, XCL1, YKT6, ZG16, ZNF281
